Gene set: MK-3903_KATO III
Species: Homo sapiens
Database: Harmonizome dataset Tahoe Therapeutics Tahoe 100M Perturbation Atlas
Description: MK-3903 perturbation in KATO III cell line (Tahoe Therapeutics)
Set type: drug perturbation
Association: gene-drug perturbation associations by differential expression of gene following drug perturbation
Measurement: gene expression by RNA-seq

Increased expression (100):
- HSP90AA1 (heat shock protein 90 alpha family class A member 1)
- HSP90AB1 (heat shock protein 90 alpha family class B member 1)
- MBNL2 (muscleblind like splicing regulator 2)
- FTL (ferritin light chain)
- LCN2 (lipocalin 2)
- DSTN (destrin, actin depolymerizing factor)
- RPS3 (ribosomal protein S3)
- RPS6 (ribosomal protein S6)
- RPS12 (ribosomal protein S12)
- LOC102724023 (glutamine amidotransferase class 1 domain containing 3B)
- ASPH (aspartate beta-hydroxylase)
- RPS8 (ribosomal protein S8)
- PPP1R15A (protein phosphatase 1 regulatory subunit 15A)
- B2M (beta-2-microglobulin)
- DSPP (dentin sialophosphoprotein)
- GDA (guanine deaminase)
- APLP2 (amyloid beta precursor like protein 2)
- ENO1 (enolase 1)
- ANXA1 (annexin A1)
- RPL19 (ribosomal protein L19)
- MYH9 (myosin heavy chain 9)
- RPS17 (ribosomal protein S17)
- EEPD1 (endonuclease/exonuclease/phosphatase family domain containing 1)
- DST (dystonin)
- FNDC3B (fibronectin type III domain containing 3B)
- ZSWIM6 (zinc finger SWIM-type containing 6)
- MTHFD2 (methylenetetrahydrofolate dehydrogenase (NADP+ dependent) 2, methenyltetrahydrofolate cyclohydrolase)
- RPS19 (ribosomal protein S19)
- MAML2 (mastermind like transcriptional coactivator 2)
- GOLGB1 (golgin B1)
- AKAP13 (A-kinase anchoring protein 13)
- MBNL1 (muscleblind like splicing regulator 1)
- GULP1 (GULP PTB domain containing engulfment adaptor 1)
- ITGA2 (integrin subunit alpha 2)
- EZR (ezrin)
- SET (SET nuclear proto-oncogene)
- RPL23 (ribosomal protein L23)
- RPL37A (ribosomal protein L37a)
- VEGFA (vascular endothelial growth factor A)
- LMO7 (LIM domain 7)
- LRRFIP1 (LRR binding FLII interacting protein 1)
- LIMA1 (LIM domain and actin binding 1)
- CDK6 (cyclin dependent kinase 6)
- HNRNPA1 (heterogeneous nuclear ribonucleoprotein A1)
- KLF5 (KLF transcription factor 5)
- HDAC9 (histone deacetylase 9)
- TIPARP (TCDD inducible poly(ADP-ribose) polymerase)
- PTMA (prothymosin alpha)
- TPM3 (tropomyosin 3)
- MACC1 (MET transcriptional regulator MACC1)
- AREG (amphiregulin)
- HSPA8 (heat shock protein family A (Hsp70) member 8)
- ERRFI1 (ERBB receptor feedback inhibitor 1)
- TXNIP (thioredoxin interacting protein)
- IMMP2L (inner mitochondrial membrane peptidase subunit 2)
- DNAJA1 (DnaJ heat shock protein family (Hsp40) member A1)
- KTN1 (kinectin 1)
- RPL26 (ribosomal protein L26)
- RPS25 (ribosomal protein S25)
- FNIP1 (folliculin interacting protein 1)
- VMP1 (vacuole membrane protein 1)
- DNAJC5 (DnaJ heat shock protein family (Hsp40) member C5)
- PTPRK (protein tyrosine phosphatase receptor type K)
- AGR3 (anterior gradient 3, protein disulphide isomerase family member)
- SRRM2 (serine/arginine repetitive matrix 2)
- EEF2 (eukaryotic translation elongation factor 2)
- NPM1 (nucleophosmin 1)
- MYOF (myoferlin)
- BRD2 (bromodomain containing 2)
- EEF1A1 (eukaryotic translation elongation factor 1 alpha 1)
- RPS27 (ribosomal protein S27)
- RPL7A (ribosomal protein L7a)
- RPS29 (ribosomal protein S29)
- ATXN1 (ataxin 1)
- TXNRD1 (thioredoxin reductase 1)
- GAPDH (glyceraldehyde-3-phosphate dehydrogenase)
- SYNE2 (spectrin repeat containing nuclear envelope protein 2)
- RPS10 (ribosomal protein S10)
- PKM (pyruvate kinase M1/2)
- MT2A (metallothionein 2A)
- FAM107B (family with sequence similarity 107 member B)
- RPS23 (ribosomal protein S23)
- DSG2 (desmoglein 2)
- RPL12 (ribosomal protein L12)
- TMF1 (TATA element modulatory factor 1)
- PDLIM5 (PDZ and LIM domain 5)
- ARHGAP29 (Rho GTPase activating protein 29)
- GOLGA4 (golgin A4)
- PSMA7 (proteasome 20S subunit alpha 7)
- RPL21 (ribosomal protein L21)
- RPL18 (ribosomal protein L18)
- PGM3 (phosphoglucomutase 3)
- CRIM1 (cysteine rich transmembrane BMP regulator 1)
- AGAP1 (ArfGAP with GTPase domain, ankyrin repeat and PH domain 1)
- HSPA9 (heat shock protein family A (Hsp70) member 9)
- IFI6 (interferon alpha inducible protein 6)
- HSPH1 (heat shock protein family H (Hsp110) member 1)
- RPL17-C18orf32 (RPL17-C18orf32 readthrough)
- S100P (S100 calcium binding protein P)
- EFNA5 (ephrin A5)

Decreased expression (100):
- HSPA5 (heat shock protein family A (Hsp70) member 5)
- FGFR2 (fibroblast growth factor receptor 2)
- NPSR1 (neuropeptide S receptor 1)
- CEACAM5 (CEA cell adhesion molecule 5)
- GMDS (GDP-mannose 4,6-dehydratase)
- CTNNB1 (catenin beta 1)
- CEACAM6 (CEA cell adhesion molecule 6)
- H1-0 (H1.0 linker histone)
- CEMIP (cell migration inducing hyaluronidase 1)
- SCD (stearoyl-CoA desaturase)
- GFPT1 (glutamine--fructose-6-phosphate transaminase 1)
- HSD17B12 (hydroxysteroid 17-beta dehydrogenase 12)
- CD55 (CD55 molecule (Cromer blood group))
- HSP90B1 (heat shock protein 90 beta family member 1)
- CD2AP (CD2 associated protein)
- ACTN4 (actinin alpha 4)
- LOC112694756 (uncharaterized LOC112694756)
- S100A6 (S100 calcium binding protein A6)
- ASNS (asparagine synthetase (glutamine-hydrolyzing))
- NF1 (neurofibromin 1)
- HLA-C (major histocompatibility complex, class I, C)
- RRBP1 (ribosome binding protein 1)
- LLGL2 (LLGL scribble cell polarity complex component 2)
- ANXA2 (annexin A2)
- ST14 (ST14 transmembrane serine protease matriptase)
- EMP1 (epithelial membrane protein 1)
- GPX2 (glutathione peroxidase 2)
- HLA-E (major histocompatibility complex, class I, E)
- RNF213 (ring finger protein 213)
- WDR45B (WD repeat domain 45B)
- MUC17 (mucin 17, cell surface associated)
- TNFRSF10B (TNF receptor superfamily member 10b)
- RBM39 (RNA binding motif protein 39)
- BIRC6 (baculoviral IAP repeat containing 6)
- AGR2 (anterior gradient 2, protein disulphide isomerase family member)
- PDIA4 (protein disulfide isomerase family A member 4)
- ACACA (acetyl-CoA carboxylase alpha)
- WARS1 (tryptophanyl-tRNA synthetase 1)
- CTNND1 (catenin delta 1)
- MSI2 (musashi RNA binding protein 2)
- ELF3 (E74 like ETS transcription factor 3)
- INSIG1 (insulin induced gene 1)
- SLC6A14 (solute carrier family 6 member 14)
- FDFT1 (farnesyl-diphosphate farnesyltransferase 1)
- IARS1 (isoleucyl-tRNA synthetase 1)
- SHROOM3 (shroom family member 3)
- PDIA3 (protein disulfide isomerase family A member 3)
- KDM3A (lysine demethylase 3A)
- ALDOC (aldolase, fructose-bisphosphate C)
- GARS1 (glycyl-tRNA synthetase 1)
- CEACAM1 (CEA cell adhesion molecule 1)
- DLG1 (discs large MAGUK scaffold protein 1)
- GNAS (GNAS complex locus)
- PRSS3 (serine protease 3)
- TAX1BP1 (Tax1 binding protein 1)
- DDX5 (DEAD-box helicase 5)
- ARFGEF2 (ARF guanine nucleotide exchange factor 2)
- SLC7A11 (solute carrier family 7 member 11)
- MECOM (MDS1 and EVI1 complex locus)
- ARF1 (ARF GTPase 1)
- SLC25A36 (solute carrier family 25 member 36)
- RAB1A (RAB1A, member RAS oncogene family)
- TMEM45B (transmembrane protein 45B)
- NECTIN2 (nectin cell adhesion molecule 2)
- PARP14 (poly(ADP-ribose) polymerase family member 14)
- TMEM123 (transmembrane protein 123)
- ATF7IP2 (activating transcription factor 7 interacting protein 2)
- ABCC3 (ATP binding cassette subfamily C member 3)
- ITFG1 (integrin alpha FG-GAP repeat containing 1)
- ARL6IP1 (ARL6 interacting reticulophagy regulator 1)
- SULF2 (sulfatase 2)
- TASP1 (taspase 1)
- EPCAM (epithelial cell adhesion molecule)
- PIK3CB (phosphatidylinositol-4,5-bisphosphate 3-kinase catalytic subunit beta)
- CASK (calcium/calmodulin dependent serine protein kinase)
- MUC13 (mucin 13, cell surface associated)
- ZFAND3 (zinc finger AN1-type containing 3)
- GRB2 (growth factor receptor bound protein 2)
- NPC1 (NPC intracellular cholesterol transporter 1)
- NCOA7 (nuclear receptor coactivator 7)
- TAF1D (TATA-box binding protein associated factor, RNA polymerase I subunit D)
- TC2N (tandem C2 domains, nuclear)
- ITGB4 (integrin subunit beta 4)
- SEL1L (SEL1L adaptor subunit of SYVN1 ubiquitin ligase)
- PRKCA (protein kinase C alpha)
- ACSS2 (acyl-CoA synthetase short chain family member 2)
- PTPN12 (protein tyrosine phosphatase non-receptor type 12)
- PARP4 (poly(ADP-ribose) polymerase family member 4)
- ANKHD1 (ankyrin repeat and KH domain containing 1)
- CUX1 (cut like homeobox 1)
- PLSCR1 (phospholipid scramblase 1)
- LMAN1 (lectin, mannose binding 1)
- PRRC2B (proline rich coiled-coil 2B)
- SREBF2 (sterol regulatory element binding transcription factor 2)
- STK24 (serine/threonine kinase 24)
- GAK (cyclin G associated kinase)
- RHPN2 (rhophilin Rho GTPase binding protein 2)
- CAMKMT (calmodulin-lysine N-methyltransferase)
- NT5C2 (5'-nucleotidase, cytosolic II)
- ETV6 (ETS variant transcription factor 6)
